Gene set: LJP006 HEPG2 24H-BI-2536-0.37
Species: Homo sapiens
Database: Enrichr library LINCS L1000 Chem Pert
Set type: genes differentially expressed after treatment with a drug or compound
Resource: https://clue.io/

Up-regulated or higher (19):
- AMFR (autocrine motility factor receptor)
- CALM1 (calmodulin 1)
- CD9 (CD9 molecule)
- EIF5A (eukaryotic translation initiation factor 5A)
- GPATCH8 (G-patch domain containing 8)
- GSN (gelsolin)
- H3-3B (H3.3 histone B)
- HMGN3 (high mobility group nucleosomal binding domain 3)
- HNRNPL (heterogeneous nuclear ribonucleoprotein L)
- KRT17 (keratin 17)
- LAMA3 (laminin subunit alpha 3)
- MAPKAPK2 (MAPK activated protein kinase 2)
- PCDH9 (protocadherin 9)
- PILRB (paired immunoglobin like type 2 receptor beta)
- RARRES1 (retinoic acid receptor responder 1)
- TCL1A (TCL1 family AKT coactivator A)
- TUBB2B (tubulin beta 2B class IIb)
- TXNIP (thioredoxin interacting protein)
- VAV3 (vav guanine nucleotide exchange factor 3)

Down-regulated or lower (45):
- ASPN (asporin)
- CD48 (CD48 molecule)
- EFEMP1 (EGF-like fibulin extracellular matrix protein 1)
- ACTG2 (actin gamma 2, smooth muscle)
- SLC2A10 (solute carrier family 2 member 10)
- IL1R1 (interleukin 1 receptor type 1)
- MYC (MYC proto-oncogene, bHLH transcription factor)
- IFITM1 (interferon induced transmembrane protein 1)
- NREP (neuronal regeneration related protein)
- ATXN1 (ataxin 1)
- SAMSN1 (SAM domain, SH3 domain and nuclear localization signals 1)
- FCGBP (Fc gamma binding protein)
- HBB (hemoglobin subunit beta)
- HSD17B6 (hydroxysteroid 17-beta dehydrogenase 6)
- PSPH (phosphoserine phosphatase)
- MYLK (myosin light chain kinase)
- HNMT (histamine N-methyltransferase)
- CADM1 (cell adhesion molecule 1)
- RAB33A (RAB33A, member RAS oncogene family)
- PNMA2 (PNMA family member 2)
- ACOX2 (acyl-CoA oxidase 2)
- TKT (transketolase)
- CXCL9 (C-X-C motif chemokine ligand 9)
- FGG (fibrinogen gamma chain)
- CHI3L1 (chitinase 3 like 1)
- PSMB8 (proteasome 20S subunit beta 8)
- LMO3 (LIM domain only 3)
- SRSF7 (serine and arginine rich splicing factor 7)
- IGFBP5 (insulin like growth factor binding protein 5)
- CDK1 (cyclin dependent kinase 1)
- CXCL10 (C-X-C motif chemokine ligand 10)
- UBE2C (ubiquitin conjugating enzyme E2 C)
- CEBPA (CCAAT enhancer binding protein alpha)
- SCD (stearoyl-CoA desaturase)
- ACTA2 (actin alpha 2, smooth muscle)
- SELENBP1 (selenium binding protein 1)
- FMO5 (flavin containing dimethylaniline monoxygenase 5)
- OXA1L (OXA1L mitochondrial inner membrane insertase)
- CP (ceruloplasmin)
- APOC1 (apolipoprotein C1)
- GUCY1B1 (guanylate cyclase 1 soluble subunit beta 1)
- DDIT4 (DNA damage inducible transcript 4)
- UGDH (UDP-glucose 6-dehydrogenase)
- C2 (complement C2)
- RGCC (regulator of cell cycle)
